Gene set: RIDA
Organism: Homo sapiens
Source: Harmonizome dataset CM4AI KOLF21J CRISPRi Gene Perturbation Atlas
Set type: gene perturbation
Association: gene-gene perturbation associations by differential expression of gene A following perturbation of gene B
Measurement: gene expression by RNA-seq
reactive intermediate imine deaminase A homolog (NCBI Entrez Gene Database, 10247)

Increased expression (207):
LY86, TRIM10, FGL2, DNASE1L2, GLUD2, RAX, PKP1, LCORL, HSD3B7, ASB12, TRIM15, PRELP, MYBPHL, TXLNB, FGF23, SLC6A1, SLC5A7, FBXL8, SCN2B, IGFL3, TXNDC8, MUSK, OFD1, GPR22, TMEM71,
REP15, TTLL2, COPZ2, FOXJ1, MUC20, CORO6, TRPC5OS, CLEC14A, C3orf22, F7, HECTD3, REN, TRIM77, THRSP, CXCL2, CXCL1, TRPV3, CYP4F12, NOTUM, RPEL1, LAPTM5, CIMAP2, FRG2C, ADRB3, ZSCAN30,
ASB5, TSPAN1, IMPG2, KHDC1L, ABCA8, WNT9B, DNAAF1, CLDN14, REELD1, CIBAR2, TEX46, KASH5, PLPP4, ENTREP3, ODAD1, ELFN2, GBP3, PNPLA1, LRRC71, TAS1R1, TRIM67, CCDC13, FOXD2, ACTL8, ZNF436,
IFI27L1, OR2A2, KLHL35, NTRK2, NXPE1, EDAR, CCR3, PRR4, BARHL1, KLRF1, ARHGEF38, MIP, IL4, PTP4A1, MEOX1, GJA9, THEMIS, CMTM5, BPIFB4, GOLGA6A, TDRD10, F2RL3, COX7B2, KLK12, SFRP5,
UTS2R, LRP5, MKRN3, PCP2, TIGIT, PCDHGB1, MYF5, TMEM132D, AKR1B15, BRDT, NOG, EDN3, POF1B, SCNN1D, LRRC3, PDCD1LG2, KCNA2, KCNA7, ESPNL, OTP, MEPE, CLEC18B, GOLGA8K, GOLGA8M, GSDMA,
MOS, MOG, GDPD3, ITGA4, IP6K3, AMMECR1, CTSF, CA5A, DAW1, NOBOX, LHX2, SLC36A3, LCP2, PF4V1, SDSL, SLX1A, ADRA1B, KCNH3, EPN3, LRRC14B, OR56B1, TMEM215, GNB5, CD22, EVPL,
CHRNA10, IL18R1, TP53INP2, FGF7, IL23R, TPH1, NPR3, OR56B4, CALML6, PLGLB1, PRRX1, SERPIND1, TBC1D21, TBC1D28, KDM4A, KANSL2, PARD3B, TMEM260, RAP2B, ZNF324B, IRAG2, LRRC56, ZNF492, SP140L, CIMAP1B,
ING5, ISM2, ARMCX6, CHRNA3, SOX30, STK11IP, NDOR1, LRRC10B, PARP10, S100A11, TCEAL1, SPTBN1, KMT2B, DHX37, IRAK2, H2BC8, IL3RA, FIG4, TARBP1, ATP5MK, TBC1D7-LOC100130357, BCL2L1, PCDH18, ARHGEF15, ZBTB8B,
DEPDC1B, ITM2B, C18orf32, PCBD2, FAM110A, SNX30, ITGB1BP1

Decreased expression (101):
- H4C14 (H4 clustered histone 14)
- MYO7A (myosin VIIA)
- SPOCK2 (SPARC (osteonectin), cwcv and kazal like domains proteoglycan 2)
- NIPSNAP3B (nipsnap homolog 3B)
- ZNF207 (zinc finger protein 207)
- MUC1 (mucin 1, cell surface associated)
- TNNI1 (troponin I1, slow skeletal type)
- KCNJ3 (potassium inwardly rectifying channel subfamily J member 3)
- MANSC4 (MANSC domain containing 4)
- C9orf43 (chromosome 9 open reading frame 43)
- BHLHE40 (basic helix-loop-helix family member e40)
- HPGD (15-hydroxyprostaglandin dehydrogenase)
- DHX36 (DEAH-box helicase 36)
- SMCO2 (single-pass membrane protein with coiled-coil domains 2)
- ADAMTS18 (ADAM metallopeptidase with thrombospondin type 1 motif 18)
- IFI27 (interferon alpha inducible protein 27)
- WIPI1 (WD repeat domain, phosphoinositide interacting 1)
- ELF4 (E74 like ETS transcription factor 4)
- MYOCOS (myocilin opposite strand)
- RAG2 (recombination activating 2)
- TUBGCP6 (tubulin gamma complex component 6)
- SPRR2F (small proline rich protein 2F)
- ADD1 (adducin 1)
- CYP2C8 (cytochrome P450 family 2 subfamily C member 8)
- PCP4L1 (Purkinje cell protein 4 like 1)
- XXYLT1 (xyloside xylosyltransferase 1)
- BEST1 (bestrophin 1)
- PHTF1 (putative homeodomain transcription factor 1)
- PGRMC2 (progesterone receptor membrane component 2)
- FAM240A (family with sequence similarity 240 member A)
- DVL1 (dishevelled segment polarity protein 1)
- ZIC4 (Zic family zinc finger 4)
- AKAP1 (A-kinase anchoring protein 1)
- ICAM4 (intercellular adhesion molecule 4 (Landsteiner-Wiener blood group))
- C3orf49 (chromosome 3 open reading frame 49)
- S100A14 (S100 calcium binding protein A14)
- ACSM1 (acyl-CoA synthetase medium chain family member 1)
- DNAJC28 (DnaJ heat shock protein family (Hsp40) member C28)
- HCRT (hypocretin neuropeptide precursor)
- PABPC4L (poly(A) binding protein cytoplasmic 4 like)
- JAKMIP1 (janus kinase and microtubule interacting protein 1)
- THBD (thrombomodulin)
- GPER1 (G protein-coupled estrogen receptor 1)
- CLPX (caseinolytic mitochondrial matrix peptidase chaperone subunit X)
- C5AR1 (complement C5a receptor 1)
- RGS2 (regulator of G protein signaling 2)
- HFE (homeostatic iron regulator)
- EPN2 (epsin 2)
- TSKS (testis specific serine kinase substrate)
- ITGAM (integrin subunit alpha M)
- DCAF12L2 (DDB1 and CUL4 associated factor 12 like 2)
- SSUH2 (ssu-2 homolog)
- GRIK2 (glutamate ionotropic receptor kainate type subunit 2)
- CFAP44 (cilia and flagella associated protein 44)
- SPESP1 (sperm equatorial segment protein 1)
- EML5 (EMAP like 5)
- PIK3C3 (phosphatidylinositol 3-kinase catalytic subunit type 3)
- RIDA (reactive intermediate imine deaminase A)
- CR2 (complement C3d receptor 2)
- TAF1 (TATA-box binding protein associated factor 1)
- MTCP1 (mature T cell proliferation 1)
- LRRC8D (leucine rich repeat containing 8 VRAC subunit D)
- IRAK1 (interleukin 1 receptor associated kinase 1)
- RSF1 (remodeling and spacing factor 1)
- TECR (trans-2,3-enoyl-CoA reductase)
- OBSCN (obscurin, cytoskeletal calmodulin and titin-interacting RhoGEF)
- PROKR2 (prokineticin receptor 2)
- GPATCH1 (G-patch domain containing 1)
- CHL1 (cell adhesion molecule L1 like)
- C6orf136 (chromosome 6 open reading frame 136)
- ADPRH (ADP-ribosylarginine hydrolase)
- DRC3 (dynein regulatory complex subunit 3)
- RPLP1 (ribosomal protein lateral stalk subunit P1)
- SMG1 (SMG1 nonsense mediated mRNA decay associated PI3K related kinase)
- PIRT (phosphoinositide interacting regulator of transient receptor potential channels)
- RPN1 (ribophorin I)
- ADARB1 (adenosine deaminase RNA specific B1)
- ECSCR (endothelial cell surface expressed chemotaxis and apoptosis regulator)
- YAE1 (YAE1 maturation factor of ABCE1)
- BCL6 (BCL6 transcription repressor)
- GSE1 (Gse1 coiled-coil protein)
- CACYBP (calcyclin binding protein)
- SELENOH (selenoprotein H)
- RAP1A (RAP1A, member of RAS oncogene family)
- NRXN2 (neurexin 2)
- ZDHHC5 (zDHHC palmitoyltransferase 5)
- SMAD9 (SMAD family member 9)
- NMI (N-myc and STAT interactor)
- GPR146 (G protein-coupled receptor 146)
- TMEM200B (transmembrane protein 200B)
- FGF20 (fibroblast growth factor 20)
- ZNG1C (Zn regulated GTPase metalloprotein activator 1C)
- ERICH1 (glutamate rich 1)
- RBFOX2 (RNA binding fox-1 homolog 2)
- USP39 (ubiquitin specific peptidase 39)
- PTK2 (protein tyrosine kinase 2)
- GLT8D1 (glycosyltransferase 8 domain containing 1)
- PPM1K (protein phosphatase, Mg2+/Mn2+ dependent 1K)
- RCN2 (reticulocalbin 2)
- GTF2IRD2 (GTF2I repeat domain containing 2)
- BMPR2 (bone morphogenetic protein receptor type 2)
